Canagliflozin (hemihydrate)_AsPC-1
Homo sapiens, Harmonizome dataset Tahoe Therapeutics Tahoe 100M Perturbation Atlas

Canagliflozin (hemihydrate) perturbation in AsPC-1 cell line (Tahoe Therapeutics)

Set type: drug perturbation
Association: gene-drug perturbation associations by differential expression of gene following drug perturbation
Measurement: gene expression by RNA-seq

Increased expression (100):
VCAN FTH1 VIM ARL6IP1 LAMA4 PSD3 BAIAP2L1 PTPRR ARHGAP42 PTMA KLF6 GPRC5A ITPRID2 AKAP12 LDHA NPSR1 ITGA6 MUC17 ITGB4 S100A4 NFAT5 RNASEH2A EPS8 UACA EHBP1
CD9 MYOF EGFR HMGB2 S100A6 LMO7 PERP ESYT2 KCNK1 BHLHE40 KIAA0040 SPTBN1 EMP1 PRELID2 CDH17 MBNL1 PLEKHA1 SKAP2 FNDC3B AKAP9 PPARG FAT1 SLC20A1 ERO1A UBE2R2
CAMK2D CDKN2A EEPD1 CD46 PARP8 RPS3 MKI67 ITGB8 REL ZFP36L1 SLC5A3 HP1BP3 RPS7 PNISR CYP3A5 CLIP2 OXR1 SCD TOP1 RAD21 PLAC8 NBEAL1 RABGAP1L MBD5 KIF16B
SULF2 ZBTB20 CD47 ANXA2 CSTB CYP51A1 TMSB10 PDE4D SLC2A1 CLIC1 SERPINE2 ADD3 TCF7L2 ANLN RHPN2 FHL2 TNFRSF6B RALB ARIH1 TOP2A CLMN SLTM PON2 APAF1 NEK7

Decreased expression (100):
LAMB3, NDRG1, ITGA2, DHRS9, GAPDH, MAP4K4, UBC, ITGB1, TPT1, CALM2, IGFBP3, POTEF, FTL, SMURF1, LAMC2, KLK10, ACTG1, ERRFI1, RPL35A, TPM4, SACK1A, RABGEF1, CLMP, MCL1, F3,
TM4SF1, HSP90B1, FLNB, PABPC1, ERC2, AHNAK, PPARD, ARPC2, UPP1, FMNL2, MXD1, EXT1, ABTB2, RIOK3, HNRNPA2B1, ZSWIM6, GBE1, ABTB3, PARD3, EIF1, DOCK5, ASAP2, CAP1, PMM2, ARPC1A,
CDCP1, APBB2, SNX9, ANTXR2, SDC4, CHCHD2, HSPH1, SAMD4A, DSG2, B2M, HSPA5, MACF1, ASPH, FUS, PLEC, SEPTIN10, RBM39, ASAP1, RRBP1, MSN, MAP1LC3B, RPS2, HSP90AA1, POLR2A, DNAJA1,
CORO1C, LRRFIP1, S100A10, RPS21, PARD6B, SETX, YWHAB, MYH9, MBOAT2, MYL6, RPS29, NRIP1, RPL34, NUP98, OPTN, FGD6, RPS15, APLP2, HSPA8, TPM3, RPL8, USP53, MARK3, ARF4, RAB7A
